Organism: Homo sapiens
Source: Enrichr library Sciplex Drug Perturbation Signatures 2025
Set type: genes differentially expressed after treatment with a drug or compound
Resource: https://jaspar.elixir.no/

Up-regulated or higher (498):
SEMA5A, H2AZ1, RARA, EMC3, CALM2, VMP1, HSPA8, IGFBP4, MAML3, FAM13B, TINCR, CDV3, ARMC9, MAL2, HSCB, H2BC8, MAPK8IP3, JTB, ZNF804B, IFITM3, BRK1, ZMYND11, DIAPH2, NINJ1, DNAJC13,
VAV3, SLC25A29, GNAS, TIMP3, GSTM3, GPR137C, RPL30, TIMP1, ADAMTS19, CERS4, TMEM184A, RAB11FIP3, CHLSN, SLC25A25, TRERF1, VKORC1, WDR45, SLC38A2, UBA6, CNPY3, RPS11, RACK1, IDE, EHMT1, RHEB,
TOM1L1, UNK, ATL2, MDK, PRKRIP1, ADAR, LY6E, PMEPA1, UBE2R2, INSIG1, RPL37A, EXOC6B, NFYC, ELOVL1, ARHGAP24, AHCYL2, SYTL4, CLDN3, PREX1, SDF4, NOC2L, THSD4, XPR1, SLC6A14, SLC44A2,
RAB8A, SP3, WASF2, ATP6V0E1, RAPH1, ZCCHC8, STAG2, MORC2, NHS, LUC7L, RAD18, ARPC5, RPS17, ENTREP1, CLPTM1, SCD, SHTN1, MAP3K3, COX4I1, ZHX3, TGOLN2, SERF2, DHCR7, GREB1L, CYBA,
NCEH1, CDC123, RHOD, ABCC5, SGPP1, RABEP1, DEPDC5, NCOA7, ASPSCR1, FBH1, PBX1, SDC4, KCTD10, CCNC, TPI1, IFI6, RSRP1, TMEM192, SIGIRR, GNA13, PCNX1, DBI, SNRPC, PRXL2A, NKAIN1,
ERMP1, KRT19, TESK2, SETD3, PTPRA, LAPTM4B, TIMM17B, RPL35A, PIK3C2A, GNB1, CNOT6, CALU, GLTP, RPN1, ERBB3, TPM4, SSR4, GPER1, CCDC91, DDI2, MAN2A1, PRPF8, RPS15, RPS16, NCAPG,
STARD13, HYOU1, RHPN2, CALCR, GOLPH3, SEC61A1, DRAM1, CENPP, ZDHHC12, SHISA5, DCAF6, RPL38, TFF1, CST3, STK40, KHSRP, MAF1, FDPS, SULF2, AFF1, ANKAR, DDX10, MECOM, NUMB, CCN5,
FGD4, RNF19A, MELK, GAN, ZNF592, SRSF3, CREBBP, ZC3H3, D2HGDH, ADCY9, ZDHHC7, PIGT, COPE, GRN, ZDHHC20, TPD52L2, MIMS1, RAP1B, PARD3B, PDZRN3, KANK1, PRUNE1, PCBP2, LGALS12, SLC39A6,
TRMT112, PPM1D, CC2D1A, ERBB4, HOOK2, NRG3, ATP1B1, CGN, CCM2, RAD51B, RAB35, SLC6A6, PIGO, ARHGEF28, PRKCA, RBM33, CCSER1, SLC30A5, CTSD, USP32, AP2S1, P4HB, CLASP2, EML5, FDFT1,
SSBP2, MSI2, SPINT1, CAPN8, MCTS1, STARD10, NCOA4, PSMB4, HAGH, PGCKA1, PLEKHA8, DNM2, TOMM6, RAMP3, BATF, MVD, SCAP, MROH1, DAND5, ESR1, KLHL24, FBP1, AK1, ATG9A, CAMTA1,
LOC112694756, MUC16, COG4, CD59, PTPRG, XBP1, COP1, DNMBP, AURKAIP1, MGLL, NSMCE2, CTCF, HS3ST3A1, SOS1, ARFGEF1, SLC9A1, AAGAB, RPS4X, MORF4L2, PRMT1, PKM, LARGE1, PPM1K, ANLN, PPP1CA,
ABCC1, UBE2E3, ABCC3, HSPH1, LSM4, ZNF282, WWOX, FLNB, SMAD5, RALGAPA2, KDM5B, CD9, SPTSSB, PHF21A, CNNM2, PRSS8, GREB1, GSN, CAMKMT, TMED3, KEAP1, SERPINE1, UBB, RPL15, RPS5,
TRAFD1, LAMA5, PUM1, COL5A1, PARN, PPP2R5E, PDCD4, TAPBP, ABHD12, LGALS3BP, DIP2B, TSC22D2, MYH9, FERMT2, RPLP1, TBC1D9B, BCAS2, PSMD2, MGAT5, SNX6, ENO1, HERC4, RANBP10, CPM, PPDPF,
SLC19A2, UBP1, RPS15A, YWHAB, BICDL1, TTC39A, TRAPPC9, VAMP8, ATP1B3, CFAP161, HIP1R, MPZL3, ATP6AP1, MRPL41, PIKFYVE, ABAT, WDR7, GSPT1, PDIA4, LAMP2, TNRC18, IP6K2, ATP5ME, RAD21, YWHAZ,
UBE2H, DEGS2, SQSTM1, TOM1L2, DNAJC11, AGPAT2, FAM168A, PTMS, CLIC4, CUEDC1, UGDH, ZMPSTE24, RGS6, HSPA9, TMEM238, WWP1, CSNK1D, CHD1L, SRPK2, EMB, RSL1D1, GRHL2, SEM1, ZDHHC24, STIM1,
GARRE1, RPL28, CA4, MYL12A, EEF1A2, RPL13A, LYST, SNRPB, CUX1, TUBB4B, CPE, KRT18, WDR20, CTSA, RPL19, RCC2, HSPB1, VANGL1, DMWD, SHARPIN, ERG28, RPS3, DDB2, OSBPL8, RPLP0,
SSBP4, USP34, TRIM24, PKNOX1, N4BP2L2, AFDN, BSG, GPC6, C2CD5, RNASEH2C, IRS1, MRPS18A, MNT, SLC25A1, TBC1D12, TMSB10, ST7L, SARS2, HNRNPUL1, LGALS3, PACS1, NPEPPS, SLC1A5, FTL, BRAF,
DDX23, SRGAP1, TACC3, RNASE12, TCF3, ARRB1, POLE, FOXN3, EIF4E, ANAPC16, AOPEP, WWTR1, CERS2, RNASE7, GSK3B, ZBTB38, KANSL1, LRCH3, BAG3, SPATS2, TNRC6A, ETV6, IGFBP5, UBE2B, SLC12A2,
SH3GL1, ANKRD23, S100A10, SPDEF, PCNP, MBOAT7, OSGIN2, ANKIB1, RPL31, SREBF1, PTOV1, PRKD2, NRIP1, XRCC5, PLCXD3, CCNI, MACROD2, DCPH1, RPS20, DCDC2, SLC39A1, ALCAM, BLTP2, CAMK2G, MALRD1,
AP2A1, ATP8B2, TUBD1, MZT2A, PSPC1, PLXDC2, ETFA, UBE2D2, LURAP1L, HIF1A, DNAJB12, FHIT, TMEM64, ICMT, CLTB, UBC, RABGAP1, GOLGA2, NFAT5, MAP3K1, CHD8, KRT8, SCRN1

Down-regulated or lower (500):
ABCA12, ACACA, ACSL3, ACTG1, ADGRG6, AFG2A, AGAP1, AGO2, AGO3, AGR2, AKAP13, AMZ1, ANK3, ANKFY1, ANKRD11, ANKRD28, ANKS1A, ANXA2, AP3B1, APBB2, APPBP2, AREG, ARFGEF2, ARHGAP32, ARID1A,
ARID4B, ARIH1, ARL3, ARL8B, ARPC2, ARSG, ARTN, ASH1L, ASPM, ATAD2, ATP2A2, ATP2B1, ATP9A, ATXN1, ATXN7, ATXN7L1, BAZ2B, BCAS3, BCAS4, BCL9L, BDP1, BLTP3A, BLTP3B, BMP7, BMPR2,
BPTF, BRCC3, BRIP1, BTBD9, BTRC, CACUL1, CADPS2, CAMSAP2, CANX, CAPN1, CAPNS1, CAPZB, CBFA2T2, CBX5, CCDC125, CCDC186, CCDC47, CCDC57, CCDC88C, CCND1, CD55, CDC73, CDK12, CDK6, CELF1,
CELSR1, CENPF, CEP350, CERS6, CFDP1, CHCHD3, CHD6, CKAP5, CLSTN2, CLTC, CMSS1, COA1, COG5, COL4A5, COX6C, CRK, CSDE1, CTDSPL2, CTNNA1, CTNND2, CUL1, CUL5, CYRIB, DAAM1, DCAF7,
DCP2, DDX17, DDX24, DDX6, DEK, DENND4A, DIAPH1, DLG1, DMXL1, DNAH14, DNAJC1, DNMT1, DOCK1, DPH6, DSPP, DSTYK, DYM, DYNC1H1, DYNC2H1, E2F3, EARS2, EEF1D, EEF2, EGLN1, EIF3A,
EIF3E, EIF3H, EIF4B, EIF4G1, EIPR1, ELOVL6, ELP2, EML2, ENOSF1, EP300, EPHA4, EPHA7, EVL, EZH2, FAM120B, FAM193A, FANCD2, FBXL18, FBXL20, FBXO11, FBXO34, FGF12, FGF13, FLNA, FMN1,
FNBP1L, FNBP4, FNDC3A, FOXK1, FOXP1, FRYL, GABPB2, GAPDH, GATAD2B, GFRA1, GNA14, GNAQ, GOLGA4, GOLGB1, GPR107, GSE1, GTF2I, GTF2IRD1, GTF3C4, H2AZ2, H3-3B, HACL2, HDLBP, HEATR1, HEATR5B,
HEATR6, HELZ, HEXB, HLCS, HMGN1, HNRNPC, HNRNPD, HSDL2, HSP90AA1, HSP90AB1, HSP90B1, IGF1R, IGF2R, INPP5A, INTS2, IPO7, IQANK1, IQGAP1, ITGB1, ITM2B, ITPR2, ITPRID2, IWS1, JARID2, JMJD1C,
KAT6B, KATNBL1, KIAA1217, KIAA1671, KIF13A, KMT2A, KRT80, KYNU, L2HGDH, LATS1, LCOR, LCORL, LDLRAD4, LONRF2, LPCAT1, LRIF1, LRP10, LRP1B, LRRFIP1, LRRFIP2, MACC1, MACF1, MAGI3, MAP3K20, MAP4K4,
MAPK6, MAPKAP1, MARCHF6, MARK3, MAST4, MB21D2, MBD5, MBTD1, MBTPS1, MCCC2, MDGA2, MDM4, MDN1, MED13, MED13L, MED27, MEIS2, METTL2A, MIA2, MIA3, MKI67, MLLT10, MMP16, MREG, MRTFA,
MSH6, MTDH, MYO10, MYO16, MYO1D, MYO1E, MYO6, MYOF, NAALADL2, NALF1, NBAS, NBEA, NCOR1, NEBL, NEMF, NFATC2, NFIB, NLN, NOL11, NPAS3, NPNT, NRCAM, NSD3, NT5C3A, NUCKS1,
NUFIP2, NUP205, NUP210, NUP88, OLA1, OSBPL10, PABPC1, PAFAH1B1, PAIP2, PARD6B, PARP1, PAWR, PBX3, PCBP3, PCDH7, PCSK6, PDSS2, PFDN4, PHC3, PHF14, PICALM, PIEZO1, PIK3CB, PIK3R1, PITPNA,
PITPNB, PITPNC1, PITRM1, PKIB, PKP4, PLEKHA5, PLXNA4, POLA1, POLR2A, POTEF, PPIB, PPIP5K2, PPM1E, PPP1R12A, PPP4R3A, PRICKLE2, PRKDC, PRLR, PROC, PRR11, PRR14L, PRRC2B, PRRC2C, PSMB1, PSMD14,
PSME1, PTBP3, PTGES2, PTK2, PTPN11, PTPN21, PTPRE, PTPRK, PUM2, PUS7, RAB21, RAB2A, RAB3GAP2, RALA, RALGAPA1, RANBP17, RASA2, RB1CC1, RBBP7, RBM15, RBM39, RBPMS, RCOR1, RDX, REPS1,
RERG, REV3L, RFX7, RHOBTB3, RICTOR, RMND5B, RNASE1, RNF130, RNF38, RNFT1, RPL12, RPL32, RPL7, RPRD2, RPS14, RPS2, RPS21, RPS24, RPS8, RREB1, RUNX1, SACK1B, SCAF11, SCAPER, SDK1,
SEMA3C, SEPTIN9, SERINC5, SET, SETD5, SETX, SGCG, SH3BGRL, SH3BP5, SH3RF1, SHANK2, SHISA9, SIDT1, SIL1, SIPA1L3, SLC38A1, SLC39A11, SLC4A7, SLC6A4, SLC7A2, SLC9A7, SLMAP, SMAD3, SMARCA5, SMARCAD1,
SMG6, SMIM14, SMIM44, SMURF1, SMYD3, SOX4, SPAG9, SPATA17, SPG21, SPICE1, SPIDR, SPPL3, SPRED2, SPTBN1, SPTLC2, SRP72, SRRM1, STIL, STK24, STMN1, STT3B, STX8, SUCLG2, SUPT16H, SVIL,
SYAP1, SYCP2, SYT1, SYTL2, TAF3, TAOK3, TARBP1, TASOR2, TASP1, TEAD1, TENM3, TENT2, TET3, TFDP2, TGFB2, THADA, THBS1, THOC2, THOC7, THRAP3, TJP1, TLE1, TMED10, TMEM150C, TMEM164,
TMEM178B, TMEM245, TMEM87B, TMOD3, TMPO, TOP1, TOP2A, TP53BP1, TPD52L1, TPR, TPT1, TPX2, TRPM7, TRPS1, TTC3, TUBA1B, U2SURP, UBE2G1, UBE3A, UBE3C, UBN2, UBTF, USP15, USP3, USP43,
UTRN, VAPB, VPS13B, VTI1A, WASHC5, WDPCP, WSB1, WWC1, XPO1, XPO6, XRCC4, YLPM1, ZBTB35, ZCCHC7, ZFP36L2, ZFP64, ZKSCAN1, ZMYND8, ZNF217, ZNF367, ZNRF1, ZNRF3, ZRANB3, ZSWIM5, ZSWIM6

Gene set: MCF7 OFLOXACIN 10UM 24H
